# IRAK1 knockdown 96h A375

Organism: Homo sapiens
Source: Enrichr library L1000 Kinase and GPCR Perturbations
Set type: genes differentially expressed after knockdown, knockout, mutation or overexpression of the named gene
Resource: https://clue.io/

Up-regulated or higher (300):
DOCK6, GPR4, GDNF, ARFGAP1, ERC1, CHN1, C5AR2, GNAO1, HERC2P3, POMT1, EEF1A1, UNC93A, DRD1, AKIRIN2-AS1, CTDSPL, SYNJ2, TP73, EMC1, HTR2C, ACVR1B, TRAV8-3, SLITRK2, CROCCP3, GPR85, AMELY,
IFNA6, NCLN, GABRA4, B3GALT1, GPR12, CFTR, NPY6RP, MTMR8, LTK, GABRG3, ZFHX3, TRBV10-2, CPTP, DOP1A, SEMA4G, ERCC3, ASCL2, PLXNA3, MTRF1L, AFF3, PKD1, BEST1, KLHL35, HTR7, KIF25-AS1,
GON4L, IMPG1, CRYBB2P1, PLOD3, DIO3, SUGP1, GOLGA3, DUSP7, CPN1, C1QTNF1, FAT1, NOC2L, CD101, FAABTP, ETV3, ACHE, YJU2B, CTAGE1, IQSEC2, DCLK2, ZNF224, KLHL18, GPR39, HS3ST3B1, PRKN,
PCDHGB6, TEX13A, RFX3, ATP1B4, SCIN, GMPPA, SGCD, DOCK9, SOX14, CACNA1B, KEAP1, INSL6, FLJ11292, IGF1R, SLC12A4, RRH, ZNF132, DGUOK, DRD3, ADCY9, LARS2, DOCK5, SNAPC3, SCAP, VAV2,
PPP2R5B, MKRN3, MAMLD1, LOC100130741, PRKG1, URB1, NIPAL3, POFUT2, MYH15, TIMM22, CTIF, TBKBP1, TCL6, ANKRD36BP2, FGF5, GATA4, PCDHB8, RIMS1, DOHH, TAS2R14, OR7E24, FLJ21369, GARNL3, BSDC1, GRAP,
PACC1, LINC00474, UGGT2, MIER2, PDE12, OR2B2, SUPT7L, CEP104, BAIAP2L2, GABRA6, MAPK8IP3, NOP14, CPLX2, SNAPC4, AGFG2, VIL1, HNF4G, ADARB2, NISCH, DCTN1, GNA11, SOX4, LMNA, GREB1, RRP12,
H2BC15, ZNF345, EPB41L1, MAP9, EPHA2, DGCR8, SCN2B, ZBTB40, B4GALT7, RPS23, ASIC3, CDX2, S100A6, CADM4, LPAL2, CRX, DHX38, ATPAF2, PLA2R1, MAU2, RGS12, ZNF44, LOC100131298, RAD52, MCM3AP,
LUZP1, ASGR2, CASP2, DIS3, MAPRE3, L3MBTL1, ABCA11P, AMELX, CTAGE11P, PTGDR, OR3A2, ZFHX2, KRTAP2-4, HNF4A, FBXL6, NFKB1, OCM2, HES2, ATF7, PKNOX1, TAS2R16, SYMPK, APC2, WRNIP1, HR,
ZBTB7A, LPCAT3, DDR1-DT, ARHGEF4, MGC2889, OR2F1, LOC646934, SCAMP3, NECTIN1, EPO, TGFA, C3orf36, NOVA2, NOP16, ADAM30, KCND3, TLX3, SPIN2A, CCDC82, IFT54, PHAF1, TMPRSS5, KLHL20, PLXNB1, RASAL2,
STRN4, RPS3, NTF3, MARK4, HSD3B1, B3GALT5, ADCY1, GP5, FAM106A, SLC24A1, RPS6KA6, LINC03124, TSC2, ZNF696, ASB1, GRTP1, CCNL2, GPR6, TUT1, ZIC4, PI15, TAS2R8, ZNF335, LCAT, MT4,
SLC25A42, VENTXP1, OR2W1, PGR, DPYSL4, LAMA1, NAG18, TEX264, SERPINE1, DNAJC28, SLC12A9, ZNF440, KDM4A, MOGAT2, RPL3, ARSB, RNF40, DCAKD, C2CD3, ANKH, ESRRB, GCKR, TIGD6, TIAM1, PVR,
SCAND2P, ID2B, NPHP1, TRPC3, SRRT, VN1R1, SLC28A2, NR2E3, THPO, TBX1, PARP12, ADRA1A, TRAK1, WSCD2, ZNF749, SPOCK3, CDKL5, CYP2W1, PCDHB12, NTRK3, TRIM15, TTTY2, ADAMTS6, GPATCH4, DKFZP434C153

Down-regulated or lower (300):
NCR1 PTK2B PAX7 THAP11 RHPN1-AS1 TCTN1 IPO9 BFSP2 NPPB ADAM20 YY1 ARHGAP1 LOC79999 RFC1 PIN1P1 SMIM8 RAD51 ATAD5 MBTPS2 NUP88 RAD51B RHOQ DPH5 CPS1-IT1 COL19A1
C14orf93 CASP8AP2 KIR2DL3 ATP8A2 ZBTB14 KIR2DS3 ADH5 ZBTB32 ST6GALNAC2 CRHR2 NECAB2 IKBKB NUP160 CREBBP RPS3A LOC100507164 NUP188 CENPA SLC66A3 CGGBP1 DCAF15 TNNI3K DNTTIP2 HOXA6 PRKCG
FOXB1 LOC440792 MAGOH2P CCDC87 FFAR2 KIR3DL1 ELL2 MATR3 ABI2 CRHR1 NCAPH2 H2AC4 NUP54 C16orf95 CCND3 CHAF1B ZNF208 SP2 OSGIN2 TUBB6 KCNAB2 CD80 C11orf58 IFT25 NKX2-5
GFRA3 FSTL4 DNAJB5 POLR2K GRK6 TRDMT1 ACTG1 RPS27A RPS24 PRPF18 ZNF839 PRY CEP72 RARB ARHGAP11A CD226 ACACB SP1 DTNB PRAMEF10 AKAP3 GTF2A2 VIM MLLT10 HFE
HDAC6 ERCC6L CBX5 API5 NPAP1 NRAS PDPR PPP2R1B PPIE KCNC4 RPS6 SLC22A14 KMT2D PTPRJ NUP205 ATP6V1D NEUROD6 TIMELESS TAT INSL4 MPL ZNF460 ADRA1B LBR FOXA2
SMC2 SF3B1 SF3A1 MSH4 GLE1 GFRA2 CCDC33 VPS53 RHEB ABCB11 RANBP10 YWHAH-AS1 PDS5A YY2 ZSWIM1 ZNF197 SPART RASGRF1 RPS16 BIRC5 PER1 COMMD10 NOS1 RNF11 CLDN14
LRAT CHRNA10 SPX PATZ1 KBTBD4 A4GNT BRD7P3 PRKAA2 CDC25C PIAS1 FCAR TAL1 SPAG7 SHMT1 LDHB SLCO5A1 STK3 EPM2A NR2C2 ANGPT4 APAF1 DUS2 SAP30 NF1 MTNR1B
AGFG1 ACBD4 SEC14L3 BUB1 NUDT2 PPARA ACOT9 KYAT1 RPL7 CCNH LOC100507284 HTR1A RAB27A PLA2G2E STX17 NEUROD4 GIPR IL12A TMSB4Y THTPA ZNF76 PPP3CB FTL MATK IMPG2
SAR1A TRIM46 KSR1 PSPN MIR600HG TP53BP1 ST8SIA2 LOC100129250 LINC02249 PLAAT2 PRKACG S100A5 ZCCHC4 B3GNT4 SCN8A ADAMTS8 CYP7B1 MED14 FOXJ3 PIGO LOC730227 EPB41L5 IL22 RPS27 MXD3
POP4 CARD14 FRMD4B GRM2 SMAD9 NPTXR PIK3R3 ORC3 PGM5 TMEM151B ARHGEF12 DHX29 PLCH1 B4GALNT1 PPP2R5A FARS2 XCR1 KRT19P2 MAML3 NTN3 VTI1B CHAT CGRRF1 PSMD5 ZNF280B
EFCAB6 SNX3 PLEKHF1 UCHL5 BRCA1 AFF1 DRG1 PCDHGA9 NOL12 NFYB IGHG1 OR7E19P PDK3 AAAS AMOT KIR2DL1 WDR55 DSCC1 KAT8 PSG11 GDI2 PPM1A MTNAP1 SLC8A1 PRDM5
TMED10 EPOR DYRK1A SMO DDX28 HCN4 CTNNAL1 PRKAG2 NRDC MAPK8IP1 SYNGR1 ZNF484 SEC22B GDF11 CRTAP YME1L1 TEDC2 GALK1 CAMK2A HMGB1 CDX4 ZBTB25 GTF2A1 LCMT2 TRMO
